Organism: Homo sapiens
Source: KnockTF
Method: differential expression after knockdown or knockout of a transcription factor or cofactor; direction is not given

Most changed genes, in the source's order (500):
PGM5, MTTP, AQP2, CALD1, ZFP91-CNTF, APOC4, IL34, BCL11A, MGLL, ALOX12B, ATP2C2, KRT78, PCNX2, DPPA4, CSH2, MYO1A, MCF2L, EPB41L4A, LY6G6D, LAMB4, USHBP1, CHIT1, DPYSL4, ENAH, HSD11B1,
MMP2, COL2A1, CNTNAP4, MYRIP, DPYD, ARHGEF15, SCARNA16, MT1G, RNASE4, ITGA6, ADAM23, BTLA, ADAM3A, TNFSF12-TNFSF13, TAS2R38, CRYBB1, SDS, TMEM40, HOXD3, SEPTIN14, HK3, KLHDC8A, MYO1H, HIVEP2, MSLN,
PATJ, PRDM16, CACNA1D, NLRP7, SLC9A4, MTUS2, NGEF, MT1H, RSPH6A, ERN2, TRIM50, PTGES, JAKMIP1, ITIH3, ADAMTS9, KRT13, TIGIT, LOC338963, PCDHGC3, MYT1L, LAMC3, ANTXRL, KCNK2, PON3, PRRG3,
MS4A15, NFAM1, OSM, GNAT2, SPRR2A, FAIM2, MT4, IGSF9B, TTLL9, POSTN, GNAL, CASQ1, PRTG, CDC42EP5, CTSW, F2, CIDEC, MTRNR2L8, DNAAF11, MYO3A, LOC440700, HAL, SCUBE2, IYD, EDA,
FLVCR2, SIRPB2, CYGB, MT1X, CLCA1, SLC5A1, LIM2, HAVCR1, GBP1, ATP1A4, RAB25, FHOD3, HUNK, CACNA1C, SH3RF2, PAH, GARIN2, GRM8, GRIN2A, KLHL33, GALNT17, TMEM105, ARHGEF33, ABCC13, OR13A1,
DQX1, TMEM184A, NPAS2, PDE4D, SOX15, MARVELD3, CORT, CACNG7, MSI1, CH25H, SYCP3, ZNF827, SNORD22, THBS4, SIGLEC7, MYOZ1, BARX1, FSCN2, NCF2, TRIM39-RPP21, UTS2, TGFB2, PDE10A, OLFML3, MYH11,
CPM, MDGA2, SLC6A3, FNDC7, GOLGA8F, PDE1C, SLC1A7, CD200R1, SPDYA, PRSS12, EML5, ASPHD1, HAPLN4, SYCP1, CPLX3, VENTXP1, STK31, GSTA2, ADAD2, DNAH17, TFPI2, RIMS4, TAF7L, DDX60, NECTIN4,
NPHP1, AHSG, LGSN, DOCK5, PTPN14, TTC39C, CIITA, SLC17A9, TMPRSS15, PRB3, ANKRD20A2P, KLHL4, SLAMF9, PLPP1, TMEM100, SNORA40, SLC9A7, PGM1, TLL2, UPB1, COL20A1, CD48, KCNS1, EPHA2, DCDC2,
ZP1, SPOCK1, ABCA9, SLC28A1, CPA2, TMIGD2, HR, ZPLD1, CALB2, CSDC2, FADS6, NEUROG2, OR52N1, TMEM212, NWD1, SCAMP5, DDO, OR2J3, HOTAIR, ANKRD36BP2, OR10G4, POLR2J2, CIMIP2B, NCAM1, CA2,
AMIGO3, OTOP2, CAMK2B, CA14, IGFBP2, ATP1A2, KCNN2, CRHR1, F10, ZSCAN10, TIAM1, GJB7, GPC6, KIF19, HCG22, ABHD1, IFIT1, CKM, MEP1B, CCL4L2, IL4I1, PNOC, SULT2A1, LRRC49, NLGN4X,
ARSI, CD274, ADHFE1, TRIML2, LIMS2, ABCA10, TICAM2, CRYAB, MYL7, HLF, ZBTB20, VIPR1, MAN1C1, XAGE3, IRGM, ETNK2, LDB2, BIK, HYDIN, FPR3, PPL, FAM3B, CCL26, PRSS3, SLC7A2,
SNAI2, TIMP2, ATP2B3, CELSR1, PCSK5, DDTL, EFS, HAO1, NEFM, SGCA, TBC1D30, KLF12, TEK, SMAD9, BTN1A1, ATP13A4, SH3BP4, ADAM20, HEY2, CLCA2, CALHM2, CELA1, RHBDL3, GRIP2, CORIN,
TMEM47, ANKRD30A, JAM2, LRRC43, NCF1, PKD1L1, ABCG1, TTLL10, LRFN5, PLD4, IGF2, CX3CR1, SLFN11, RIMS2, GPC5, SLC17A8, PIWIL3, TAS2R60, CYP4F3, INCA1, CACNA1E, RYR3, PLXNA4, OR4E2, PLCXD2,
UGT1A9, PCDHGA11, PCDHGB7, GOLGA8IP, C14orf39, RBMS2, CPXM1, BEGAIN, ARHGEF17, ERMN, CCDC110, CT47A1, PDCD1, ST14, FRMD4B, DMKN, CCDC149, RIMBP3C, KLK4, TMEM163, PAPPA2, UGT2B7, PBX1, TEKT5, LRRC25,
TSHZ3, MAGEB3, TRIM40, INSR, STYK1, CLC, GNRH2, ADAP2, MALT1, TPSD1, LRFN3, ATP6V0D2, KLHL10, NOD2, OR2T33, DLGAP2, HGD, CNN3, WDFY4, CHN1, CACNA1A, F8, TMEFF1, PDZD4, NCCRP1,
RASL10A, CABLES1, PDP1, GPX3, TRIM67, ACP5, PKD2L2, PGC, CPNE6, SLC6A2, INPP4B, NPR3, HIVEP3, MYOF, PIK3R5, REG3G, TRIM55, KIAA1755, PROM2, SLC2A6, PITX2, SLC45A2, HTR4, SCN11A, ADAM18,
SYNPO2, TDRD6, CPNE4, DIO3, ENPP1, SLC34A3, MS4A13, LEFTY1, KIR2DL3, CFAP95, NPW, CES4A, HCST, CFAP161, CPE, CD24, MAP6D1, CRB3, LPO, MGC16275, TSPAN7, CCDC30, MESP2, MMP1, PRTN3,
BMAL2, SYNGR4, MATN4, CRIM1, ADCY1, LOC100128398, FLJ13224, TMEM106A, CTSE, TNFRSF25, TNS4, CLEC3B, HSPA12A, VMO1, PPP2R3A, SLC5A11, LYPD5, ZNF516, TMPRSS5, BTNL8, CPA4, ZFHX2, KNDC1, ARNT2, OR51B6,
TNFRSF4, C2orf15, ARMCX1, S100A4, ABCB1, KRT2, MTUS1, GGNBP1, SLC18A2, TULP2, CKMT2, LENEP, SLC7A3, UGT2A1, SERPINB2, MATCAP2, SLCO2B1, STC1, IFITM4P, MASP2, BDH1, CYP3A43, MAGEA10, MS4A2, ZNF878,
AKAP5, HBB, KLHL32, AP1M2, C17orf67, TIE1, NANOS1, WASF3, SLC2A9, GHRL, CHN2, RRAD, RAB34, TPST1, SOX8, CACNA1G, ISL1, COL17A1, ARHGEF10L, APBB1IP, TRPM3, APOB, RASSF2, EPHX3, COMP

Perturbed factor: ACTN4 (DataSet_04_048)
